Ox40 Crosstalk Nonalcoholic Steatohepatitis GSE105187 1
Mus musculus, Enrichr library RNAseq Automatic GEO Signatures Mouse

Study: GSE105187
Set type: genes differentially expressed between conditions of a GEO RNA-seq study

Up-regulated or higher (250):
Lgals3, Gm4202, Amy2a3, Cd300c2, Cbr2, Serpinb6a, Tnfaip8l2, Ccr5, Fabp7, Sh2d1b2, Khk, Mafb, Hyal1, Selenom, Cd36, Cgnl1, Sgsh, Ces2e, Ccr3, Ltc4s, Amy2a1, Slc37a2, Rps27a-ps2, Rcbtb2, Trem2,
Reg1, Blvra, Olfml3, Cyp3a11, Por, Serpina3k, Gng2, Mup14, Mmp12, Serpina1d, Serpina1c, Zdhhc14, Rgs10, Pla2g15, Ppbp, Fkbp7, Ly86, Ephx1, Cd300lb, Pierce1, Tpcn2, Selenbp2, Angptl2, Fcgr4, Sirpb1a,
Pdp1, Mgst3, Emp1, Lgmn, Abca9, Akr1c13, Siglec1, Mthfs, Aif1, C1qc, Tesk1, Pf4, Akr7a5, Slc9a9, Clec10a, Npc1, Cela2a, Cdk20, Sack1f, Anxa1, Fabp1, Ftl1-ps1, Rin2, Dnase1l1, Serpina1a,
Fam110b, Ucp2, Cdkn1c, Slc40a1, Akr1a1, Sulf2, Ms4a14, Milr1, Gprc5d, Amy2a4, Apoc2l, Galnt9, Aprt, Apoe, Tmem86a, Gcsh, Hpd, Cyp2c29, Ak1, Entpd1, Spsb2, Cd5l, Dnah2, Sh2d1b1, Sirpb1c,
Tmem205, Folr2, Ctsb, Gm17333, Cela1, Tnfsf13, Pltp, C1qb, Ca3, Cyp2e1, Fcgr1, Tlr8, Apobec1, Gsdme, Ctsh, Mup11, Tmem120a, Pdlim4, Serpina1b, Arhgap19, Cln6, Apoc2, Npy, Cd68, Igf1,
Ctss, Slc27a5, Man2b1, Fabp5, RP24-176A1.3, Penk, Ceacam19, Mmp13, Clec4b1, Amy2a2, Evl, Ctsk, C3ar1, Tmem219, Daglb, Tmem106a, Gna15, Kcnn4, Ckb, Cav1, Rab7b, Rnf150, Tmem37, Cyp2d9, Kcnk13,
Rhov, Adss1, Itgb5, Lgals1, Cdca7l, Rnh1, Fcrl1, Gdf3, Itih4, Cyp2c68, Nceh1, Clps, Otulinl, P2ry6, Rab3il1, C1qa, Timp2, Adam8, Ebpl, Ear2, Slc12a7, Ank, Gsn, Itm2b, Lpl,
Susd3, Zfp354b, Il7r, Sirpb1b, Zfyve28, Metrnl, Cd72, Aph1c, Ms4a7, Gmnn, Alox5ap, Sel1l3, Vipas39, S100a1, Hacd4, Cd109, Gpx1, Havcr2, Art3, Gm15501, Cyp1a1, Mug1, Serpina1e, Nt5dc2, Dpep2,
Atp6v0d2, Ttc36, Pacrg, Slc38a3, Aqp1, Dppa3, Ces1c, Pparg, Klra3, Etv5, Alb, Gm5150, Plppr4, Lat2, 3830403N18Rik, Lpxn, Cd200r1, Lmna, Tbxas1, Col18a1, Zfp395, Mup3, Enpp1, Syngr1, Galnt2,
Id1, Glul, Vrk2, Insrr, Isoc2b, Nfatc2, Ehd4, Ahsg, Aldob, Slc46a3, Abhd12, Ctsl, Nxpe5, Mup2, Cfh, Syn1, A530064D06RIK, Pfkfb4, Steap3, Hfe, Pld4, Gm9797, Tmem242, Slc18a1, Smpdl3a

Down-regulated or lower (250):
Slc25a37 Igkv8-24 Fbxl5 Radx Elane Bclaf3 Adhfe1 Jdp2 Cybb Slc26a9 Slc31a2 H2ac23 Cd79a Tmco6 Cd40 Slc7a2 Lpcat2 Gm2026 Herc6 Hp Cxcr5 Efna2 Egr1 Tank Nusap1
Ccl4 Pim1 Tnfrsf8 Acsl1 Ptger4 Kif20a Tnfsf15 Slc27a3 Ccnb1 Hip1r Dgat2 Strip2 Cx3cl1 Marco Csnk2a1-ps3 Gas7 Ltb4r1 Kcnk10 Gm16181 Prpf39 Adora2b Aoah Zc3h12c Gpr84 Siglecg
Lta Pilrb1 Prl2c3 Sla Gng4 Malt1 Clic5 Igkv4-91 Igkc Rab11fip1 Vasp Ceacam18 Il18rap Troap Etnk2 Dcbld2 Gigyf1 Oaf Mmp3 Cd38 Gm20605 Siglece Gbp11 Il22 Gm28437
Rasgrp1 Gm4294 Rrm2 Pou2af1 Pstpip2 Fscn1 Plet1 Il1a Clec5a Ms4a1 Fzd1 Susd2 Marcksl1 Cd33 Foxh1 St3gal3 Tma16 Tagap1 Pknox2 Tnfsf9 Rcsd1 Erdr1x Prtn3 Fchsd2 Gm5541
Fpr1 Slc49a3 Prc1 Hdc Adgb Ehd1 Ptges3-ps Aebp2 Sema4c Src Csf3 Adgre4 Pira1 Ikbke Tnf Il12a Eno2 Birc2 Pla1a Serpinb9b Gm8116 Dnai7 Plek Dpysl5 Ets2
Bcl2a1a Rel Saa3 Osbpl3 Cd14 Mmp2 Ntng2 Sod2 Gls2 GM42688 Irak3 Itga4 Pilra Gbp2 Lcn2 Zc3h7a Gzmb Myb Dram1 Slamf6 Dnah12 Pkp1 Gm5884 Inhba Nfkbiz
Spsb1 Scin Acod1 Lox Icosl Cd19 Nos2 H2-M2 Ighg2b Fgfbp3 Il6 Zfc3h1 Gm21451 Cxcl2 Pygl Pcdh7 Fcho1 Lcp2 Olr1 Cd86 Txlnb Ccrl2 Cst7 Rnf225 Pou2f2
Gpr85 Ncf1 Clmp Sell Slc2a6 Dst Cfb Stat5a Niban3 Htr7 Gbp5 Cd226 Rhof H2-K2 Mpo Ighm IL1F9 Cd1d1 Ighv1-26 Six1 Ccl22 Mmp9 Pik3r6 Cd80 Ptges
Ak4 Orm1 Smpdl3b Akna Mllt6 Zfp871 Tarm1 Pilrb2 Slc7a11 Gimap3 Gsap Gramd1a Il2ra Ccl3 Socs3 Lacc1 Mdm4 Vnn3 Cish Igkv1-117 Ip6k3 Slpi Gvin-ps6 Nfkbie Fgl2
Ptgs2 Ptx3 Fpr2 Hcar2 Nlrp3 Rorc Gbp6 Nfat5 Il1b Ifi205 Tmem178 Mycl Ccdc88b Clec4e Fam193b Ikzf4 Lad1 Rsrp1 Ripor2 Lrrc45 Ints6l Mki67 Ttc39c Ighv7-1 Slc6a12
